Organism: Homo sapiens
Source: Enrichr library HDSigDB Human 2021
Set type: gene signatures collected for Huntington's disease research
Resource: https://www.hdinhd.org/

Genes (1326):
ABCA2, ABCA8, ABCB6, ABCE1, ABCF2, ABCF2-H2BK1, ABHD4, ABHD6, ABI1, ABI2, ABLIM1, ABLIM2, ACAD8, ACAD9, ACADL, ACADM, ACADSB, ACADVL, ACAP2, ACAT2, ACBD3, ACE, ACLY, ACOT1, ACOT2,
ACOX3, ACSF2, ACTL6B, ACTN1, ACTN2, ACTR10, ACTR3, ACTR3B, ACVR1C, ACY1, ACY3, ACYP1, ADAM10, ADAR, ADCY5, ADGRA1, ADGRB1, ADGRB2, ADGRB3, ADGRL3, ADNP, ADORA2A, ADPRH, ADSS1, AFG2A,
AGAP2, AGAP3, AGFG2, AGPAT1, AGPAT4, AGPS, AHCYL2, AHI1, AHSA1, AHSA2P, AJM1, AKAP12, AKAP8L, AKAP9, AKT2, ALB, ALCAM, ALDH1B1, ALKBH7, ALPL, AMACR, AMPD2, ANKRD27, ANKRD34A, ANKRD63,
ANKS1B, ANLN, ANO3, ANP32B, ANXA5, AP1AR, APOA2, APOC3, APOE, ARC, ARF3, ARG2, ARHGAP17, ARHGAP20, ARHGAP32, ARHGAP33, ARHGEF10, ARHGEF2, ARL1, ARMC8, ARMCX2, ARMCX3, ARMCX5-GPRASP2, ARPC1A, ARPC1B,
ARPP19, ARPP21, ARSA, ARSB, AS3MT, ASCC1, ASIC4, ASL, ASPH, ATAD1, ATAT1, ATL3, ATP11A, ATP11C, ATP2A2, ATP2B1, ATP2B2, ATP6AP2, ATP8A1, ATP9A, ATP9B, ATPAF1, ATRX, ATXN1, ATXN10,
AVL9, B3GAT3, BAG4, BAG5, BAIAP2, BBS2, BCAP31, BCAS1, BCCIP, BCL11B, BCR, BCS1L, BICD2, BIRC6, BIRC8, BLVRB, BNIP2, BOLA1, BPHL, BRAF, BRD3, BRINP1, BSG, BSN, BTF3,
C2CD2L, CACHD1, CACNA1E, CACNA2D1, CACNA2D3, CACNB1, CACNB2, CACNB3, CACNG3, CACNG4, CACUL1, CALB1, CALCOCO1, CALD1, CAMK1D, CAMK1G, CAMK2B, CAMK2N1, CAMK4, CAMKK1, CAMKK2, CAMKV, CAP1, CAP2, CAPZA2,
CAPZB, CARHSP1, CARMIL2, CAST, CBR3, CBR4, CCDC136, CCDC51, CCDC85C, CCDC97, CCM2, CD44, CDC42BPA, CDC42EP1, CDC50A, CDH4, CDH9, CDK17, CDK19, CDKL5, CDKN1B, CELF1, CELSR2, CEP170, CEP97,
CGNL1, CHAT, CHD3, CHDH, CHMP2B, CHN1, CHRM2, CHRM4, CIT, CKAP4, CKB, CKMT1A, CKMT1B, CLCC1, CLDN12, CLIC4, CLIC6, CLINT1, CLIP3, CLMN, CLU, CLYBL, CMBL, CMPK2, CNKSR2,
CNNM1, CNNM3, CNOT3, CNPY4, CNR1, CNST, CNTN4, CNTN6, CNTNAP3, CNTNAP3B, CNTNAP3C, CNTNAP5, COCH, COG4, COG5, COMMD5, COMMD7, COMMD8, COMMD9, COPA, COPB2, COPG1, COQ10A, COQ5, COQ7,
CORO2B, COX5A, COX6B1, CPD, CPNE5, CPOX, CPQ, CRACDL, CRIP1, CRK, CROCC, CRTAC1, CRY2, CRYAB, CSDE1, CSMD1, CSTF1, CTIF, CTPS2, CTSA, CTSB, CTSF, CTTNBP2, CUTC, CX3CL1,
CYB5R1, CYFIP2, CYLD, CYP2S1, CYP46A1, DAB1, DAB2IP, DAZAP1, DBI, DBN1, DCAF5, DCAF8, DCLK1, DCTPP1, DCX, DDAH2, DDC, DDI2, DDX1, DDX19A, DDX19B, DDX21, DDX46, DDX6, DENND5A,
DEPDC5, DEPTOR, DGKB, DGKG, DGKH, DGKI, DGKZ, DGLUCY, DGUOK, DHRS1, DHRS4, DHRS4L1, DHRS4L2, DHX36, DHX57, DIS3, DLG2, DLG4, DLG5, DLGAP2, DLGAP3, DMTN, DMWD, DNAJA2, DNAJB1,
DNAJB2, DNAJC10, DNAJC19, DNAJC8, DNAJC9, DNM1L, DNPEP, DNTTIP1, DOC2A, DOCK11, DOCK3, DOCK4, DOCK5, DOCK9, DOK6, DPF2, DPP7, DPY30, DPYSL3, DPYSL4, DRAP1, DRD2, DTYMK, DUS3L, DUSP12,
DUSP15, DUSP19, DUSP23, DYNC1LI2, DYNC2H1, EBNA1BP2, ECHDC2, ECHS1, ECI2, EDC3, EEF1D, EEF1E1, EEF2, EEPD1, EIF2S3, EIF2S3B, EIF3B, EIF3G, EIF3I, EIF3K, EIF4A2, EIF4G3, EIF4H, EIF5B, EIF6,
ELAPOR2, ELAVL2, ELAVL4, ELMOD1, ELP2, ELP3, ELP4, EML1, EML2, EML6, ENO3, ENPP1, ENPP6, EPHA4, EPHX1, EPRS1, EPS8L2, ERAP1, ERC2, ERCC3, ERF, ERLIN1, ERMN, EWSR1, EXOSC8,
F8A1, F8A2, F8A3, FAAH, FAF1, FAH, FAM120B, FAM120C, FAM131B, FAM163B, FAM169A, FAM185A, FAM3C, FARP2, FARSA, FARSB, FBXL15, FBXL16, FBXO10, FBXW11, FCHO1, FCHO2, FDPS, FGF1, FGFR1OP2,
FHL1, FKBP3, FKBP5, FLOT1, FLRT3, FN3K, FNBP1, FNDC3A, FOLH1, FOLH1B, FOXG1, FOXP1, FRMD4A, FRMD5, FRMPD4, FRRS1L, FSCN1, FSD1L, FUBP1, FUBP3, FXN, FXR1, GAA, GABRA1, GABRB1,
GAD1, GAD2, GALK1, GALM, GALNT1, GAR1, GAREM1, GAS7, GATB, GCA, GCDH, GCH1, GCN1, GDAP1, GEMIN5, GFM1, GFRA1, GGA1, GGT7, GIGYF2, GIT1, GIT2, GLB1, GLDC, GLE1,
GLG1, GLS, GM2A, GMPS, GNAL, GNAO1, GNB5, GNG11, GOLGA4, GOLGA7, GOLGB1, GPALPP1, GPC1, GPCPD1, GPD1, GPD2, GPM6B, GPRASP1, GPRASP2, GPRIN1, GPRIN3, GPSM1, GRIA3, GRID1, GRID2,
GRIK2, GRIK5, GRIN2A, GRK2, GRM1, GRM2, GRM4, GRM5, GRM7, GSG1L, GSK3A, GSK3B, GSPT2, GSR, GSS, GSTO1, GUF1, GYG1, H1-1, H1-5, HACL2, HADHA, HADHB, HAP1, HARS1,
HCFC1, HDLBP, HECTD4, HECW2, HEXA, HINT2, HIVEP2, HMBS, HMG20A, HMGCL, HMGCS1, HMGCS2, HMGN5, HNRNPAB, HOMER1, HOMER2, HP1BP3, HPCA, HSD17B11, HSD17B4, HTATSF1, HTRA1, HTT, HYOU1, IARS1,
ICAM5, IGF2R, IGHG1, IGHG2, IGHG3, IGHG4, IGHMBP2, IL1RAPL1, IL33, ILDR2, ILF3, ILKAP, ILRUN, IMPDH1, INF2, INPP5F, INPP5J, INSC, INTS7, IPO13, IPO8, IQGAP2, IQSEC2, IREB2, IRF2BPL,
IRGM, ISOC1, ITCH, ITGB1BP1, ITPA, ITPKA, ITPR1, IVD, JAG1, JAM2, JAM3, JPH3, JPH4, JUND, KATNAL1, KCNAB1, KCNB1, KCND2, KCND3, KCNH1, KCNIP2, KCNIP4, KCNJ2, KCNJ4, KCNT1,
KCTD1, KCTD16, KCTD2, KEAP1, KIAA0930, KIAA1549, KIAA1549L, KIF17, KIF21A, KIF2A, KIF5B, KIT, KLHDC7A, KLHL2, KNDC1, KRIT1, KTI12, KYAT3, L2HGDH, LACTB, LANCL1, LAP3, LARP6, LCP1, LGMN,
LINGO3, LIPE, LLGL1, LMAN2L, LMF1, LMLN, LMNA, LMNB1, LMNB2, LMO7, LMTK3, LNPEP, LPCAT4, LRFN5, LRP1, LRP4, LRPPRC, LRRC10B, LRRC4C, LRRC57, LRRC7, LRRFIP1, LRRTM3, LRRTM4, LRTM2,
LSM14A, LSP1, LTN1, LUC7L3, LUZP2, LYRM1, LZTFL1, LZTS1, LZTS3, M6PR, MACF1, MACROD1, MAG, MAGED2, MAP1LC3A, MAP2, MAP3K10, MAP3K5, MAP4, MAP6D1, MAP7D2, MAPK3, MARS1, MAST3, MBD2,
MBLAC2, MBNL1, MBOAT2, MCAM, MCCC2, ME2, ME3, MECP2, MECR, METAP1, METAP2, MIEN1, MINDY1, MINDY2, MINK1, MLF2, MLLT11, MMP17, MON1B, MON2, MPC1, MPDZ, MPP7, MPST, MRI1,
MRPL10, MRPL11, MRPL13, MRPL14, MRPL16, MRPL19, MRPL39, MRPL4, MRPL45, MRPS33, MSH6, MSI2, MSTO1, MTA2, MTA3, MTCL3, MTDH, MTMR6, MTO1, MTOR, MVP, MYBBP1A, MYCBP2, MYH14, MYL6B,
MYO18A, MYO1C, MYO1D, MYO5A, MYT1L, NAB2, NABP2, NACAD, NACC2, NAGA, NAGK, NAT14, NAV1, NAV3, NAXD, NBAS, NCDN, NCOR1, NDC1, NDE1, NDRG1, NDUFAF6, NDUFB3, NDUFB5, NECAB1,
NECAB2, NECTIN3, NEK7, NELFA, NELFB, NETO1, NETO2, NEXN, NFAT5, NFYC, NGEF, NHSL2, NISCH, NIT2, NKIRAS1, NLGN1, NLGN3, NLN, NLRX1, NMNAT3, NOL3, NOVA1, NPL, NPLOC4, NPM1,
NPTN, NPTXR, NRDC, NRG2, NRN1, NRXN2, NSD3, NT5C2, NT5E, NTM, NTNG2, NTRK3, NUCKS1, NUDT12, NUDT18, NUFIP2, NUP107, NUP54, NUP88, OGDH, OGDHL, OGFOD2, OGT, OLFM1, OLFM2,
OPA1, OPCML, OS9, OSBP2, OSBPL1A, OSBPL3, OSBPL6, OSBPL8, OSBPL9, OTUD7B, OXSM, OXSR1, P4HA1, PA2G4, PABPC1, PABPC3, PABPC4, PACS1, PACS2, PACSIN1, PAFAH1B3, PAK3, PALMD, PAM, PAOX,
PARS2, PATJ, PCBD2, PCDH1, PCDH10, PCDHGB6, PCK2, PCM1, PCNP, PCSK1N, PDCD4, PDE10A, PDE1B, PDE1C, PDE2A, PDE4A, PDE7B, PDIA6, PDK1, PDP1, PDPK1, PDPK2P, PDXK, PDZD2, PENK,
PEPD, PEX14, PFAS, PGAM2, PHACTR1, PHF14, PHLDB1, PHRF1, PHYHIP, PHYHIPL, PIGG, PIK3R1, PITPNM2, PITPNM3, PITRM1, PLA2G7, PLAAT3, PLCB1, PLCB4, PLD3, PLEKHA1, PLEKHA5, PLEKHG1, PLIN3, PLRG1,
PLS1, PLS3, PLTP, PLXNA2, PLXNB2, PLXNB3, PLXND1, PMM2, PNP, PNPO, POGZ, POLR2A, PON2, POP1, POR, PPFIA3, PPIL2, PPIL3, PPIP5K1, PPOX, PPP1CA, PPP1R12C, PPP1R14C, PPP1R16B, PPP1R1A,
PPP1R1B, PPP1R21, PPP1R3F, PPP1R9A, PPP1R9B, PPP2CA, PPP2R1A, PPP2R1B, PPP2R2A, PPP2R2B, PPP2R2C, PPP2R2D, PPP3CA, PPP3R1, PPP4C, PPP4R1, PPP4R4, PRDX5, PREPL, PRKCB, PRKCE, PRKCH, PRKDC, PRKG1, PRKRA,
PRPF40A, PRR7, PRRT3, PSAP, PSAT1, PSD, PSD3, PSMB1, PSMB6, PSMB7, PSMC2, PSMC5, PSMD1, PSMD13, PSMD6, PSME1, PSME2, PSME3, PTBP1, PTCD1, PTDSS2, PTK2, PTK2B, PTPDC1, PTPN5,
PTPRD, PTPRE, PTPRF, PTPRN, PTPRN2, PTPRR, PTPRS, PTPRZ1, PUM1, PYCR2, PYGM, QRICH1, RAB11FIP5, RAB21, RAB22A, RAB27A, RAB31, RAB3GAP1, RAB3IP, RAB6B, RABEPK, RABGAP1L, RABGEF1, RABL2A, RABL2B,
RALGAPA1, RALGAPB, RALYL, RANBP3, RANBP6, RAP1GAP, RAPGEF2, RASA3, RASAL2, RASD2, RASGRF1, RASGRP2, RASSF8, RAVER2, RBBP9, RBM10, RBM3, RBM6, RCC1, RCN1, RDH11, RDH13, RDX, REM2, RET,
RGS12, RGS14, RGS20, RGS7BP, RGS8, RGS9, RHBDF1, RICTOR, RIMS1, RIMS2, RIMS3, RIN1, RIT2, RMND5A, RNF114, RNF126, RNF14, RNF34, RNMT, RNPEP, ROCK1, RPA3, RPH3A, RPL23, RPL30,
RPL31, RPL36A, RPL36AL, RPL5, RPL7, RPL7A, RPS12, RPS17, RPS24, RPS27, RPS4X, RPS6KA4, RPS6KA5, RRBP1, RSF1, RUFY1, RUFY2, RYBP, RYR2, RYR3, S100B, SACS, SAE1, SAMD4B, SARS1,
SART1, SBNO1, SCAF1, SCAPER, SCARB2, SCG2, SCG3, SCG5, SCN4B, SCPEP1, SCYL2, SDF4, SDR39U1, SEC14L1, SEC14L2, SEC14L3, SEC23B, SEC63, SELENOM, SEMA4A, SEMA7A, SENP3, SEPHS2, SERBP1, SERPINB1,
SERPINB6, SESTD1, SEZ6, SFXN3, SGTA, SH2D5, SH3BGRL, SH3BGRL3, SH3BP1, SH3GLB2, SH3RF1, SH3RF2, SHANK1, SHANK2, SHANK3, SHISA7, SHISA9, SHMT2, SIK3, SIPA1L3, SIRT2, SLC12A2, SLC16A7, SLC25A13, SLC25A18,
SLC27A1, SLC30A3, SLC38A1, SLC3A2, SLC4A10, SLC4A8, SLC7A5, SLC8A3, SLMAP, SMAP2, SMC3, SMCHD1, SMG7, SMG9, SMPD2, SMPD3, SMPDL3B, SMS, SNAP25, SND1, SNRNP27, SNRPA1, SNTB1, SNX1, SNX12,
SNX17, SNX30, SNX32, SNX6, SNX7, SORBS1, SORBS2, SORCS1, SORCS2, SORCS3, SORT1, SOWAHA, SPART, SPATA2L, SPATS2L, SPIN1, SPOCK3, SPON1, SPRED2, SPRYD3, SPRYD7, SPTB, SPTBN2, SRGAP1, SRI,
SRM, SRP72, SRR, SRSF6, SSB, STAMBPL1, STARD5, STAT1, STAT5B, STAU2, STK26, STK32A, STK32C, STK4, STON2, STRIP2, STRN, STX5, STXBP6, SUCLG2, SUMF2, SUSD2, SV2A, SV2B, SVIL,
SYNGAP1, SYNPO, SYT2, SYT5, SYTL5, TAB3, TAF15, TANC1, TAOK1, TBC1D4, TBC1D8, TBCA, TBCD, TCEAL3, TCEAL5, TCF25, TDRP, TENM4, TERF2, TESC, TEX10, TFG, TGFB1I1, TH, THA1P,
THBS4, THEM6, THSD7A, TIAM2, TIMCC, TIMP2, TJP2, TLN1, TLNRD1, TM9SF4, TMEM132A, TMEM132B, TMEM63B, TMOD1, TMPPE, TNR, TNRC6B, TNS2, TNS3, TOMM34, TOMM70, TOP2B, TOR1AIP1, TP53BP1, TPD52L2,
TPM3, TPM4, TPP2, TPRN, TRAFD1, TRANK1, TRERF1, TRIM28, TRIM32, TRIM46, TRIM9, TRIP12, TRIQK, TRMT2A, TRMT5, TSLIG3B, TSN, TSNAX, TSPAN15, TTC3, TTC39C, TTC5, TTC8, TTC9, TUT1,
TXNDC12, TXNRD1, TYRO3, UBA2, UBAP2, UBAP2L, UBE2E3, UBLCP1, UBQLN4, UBR1, UBR3, UBTF, UBXN2B, UBXN6, UCKL1, UEVLD, UFL1, UGGT1, UROD, UROS, USO1, USP11, USP14, USP15, USP30,
USP54, VAMP7, VARS1, VAT1, VCAM1, VEZT, VIM, VIPAS39, VLDLR, VPS26C, VPS33B, VPS37A, VPS50, VWA5A, WARS2, WASHC2A, WASHC2C, WDR19, WDR35, WDR43, WDR6, WDR77, WDR91, WFS1, WIPF3,
WWP2, XDH, XIAP, XPO5, XRCC1, XRCC5, YAP1, YBX1, YDJC, YES1, YOD1, YRDC, ZBTB20, ZBTB7A, ZC2HC1A, ZC3H11A, ZC3H11B, ZC3H4, ZDHHC20, ZFR, ZFYVE28, ZMPSTE24, ZNF385B, ZNF483, ZW10,
ZYX

Set: CAG Length-Dependent Proteins In 6 Mon Mouse Striatum PMID26900923
Study: PMID:26900923
